Gene list: CPC017 HT29 6H-jak3 inhibitor vi-10.0
Species: Homo sapiens
Database: Enrichr library LINCS L1000 Chem Pert
Set type: genes differentially expressed after treatment with a drug or compound
Resource: https://clue.io/

Up-regulated or higher (70):
ABCF1, ADH5, ATOSB, ATP5PF, ATP8B2, B4GALT7, BDH2, CAPG, CAPZA2, CASP1, CEP68, CORIN, CTNNA1, CWC25, DCAF11, DDB1, DDX28, DICER1, DMWD, DNAI2, DPT, DTNA, DTNB, EED, EYA2,
FNBP1, FRZB, GABRA3, GOLGB1, HAVCR1, HLA-DMA, HLA-DRA, HNRNPA3, HSPG2, HTR5A, HUNK, HUS1, IQCH, ITCH, ITGA2B, ITGB4, KCND2, KCND3, KNL1, LAMA1, LAMA2, LHCGR, LINC01565, NABP1, NPAS2,
NR0B1, NR0B2, NRP1, OSBPL3, PAX8, PIGF, PPAN, PPP2R5D, PREPL, PTPN13, PTPN22, PTPRJ, RAD50, REX1BD, SHTN1, SYTL2, TCF12, WWC2, YRDC, ZFAND5

Down-regulated or lower (113):
- CDH18 (cadherin 18)
- CEBPB (CCAAT enhancer binding protein beta)
- EFCAB11 (EF-hand calcium binding domain 11)
- EIF4G1 (eukaryotic translation initiation factor 4 gamma 1)
- EMP1 (epithelial membrane protein 1)
- ALG6 (ALG6 alpha-1,3-glucosyltransferase)
- KAZN (kazrin, periplakin interacting protein)
- COL4A6 (collagen type IV alpha 6 chain)
- NR1I2 (nuclear receptor subfamily 1 group I member 2)
- HROB (homologous recombination factor with OB-fold)
- AKR1C1 (aldo-keto reductase family 1 member C1)
- AICDA (activation induced cytidine deaminase)
- IFT74 (intraflagellar transport 74)
- NGRN (neugrin, neurite outgrowth associated)
- ASB1 (ankyrin repeat and SOCS box containing 1)
- ACTB (actin beta)
- GNB1 (G protein subunit beta 1)
- C2CD2 (C2 calcium dependent domain containing 2)
- CD86 (CD86 molecule)
- ATM (ATM serine/threonine kinase)
- PSME2 (proteasome activator subunit 2)
- ARHGEF40 (Rho guanine nucleotide exchange factor 40)
- ZSCAN18 (zinc finger and SCAN domain containing 18)
- IDH2 (isocitrate dehydrogenase (NADP(+)) 2)
- JADE2 (jade family PHD finger 2)
- GNAO1 (G protein subunit alpha o1)
- ADGRG2 (adhesion G protein-coupled receptor G2)
- RECK (reversion inducing cysteine rich protein with kazal motifs)
- ARHGDIB (Rho GDP dissociation inhibitor beta)
- NOS3 (nitric oxide synthase 3)
- TFDP1 (transcription factor Dp-1)
- ZSWIM1 (zinc finger SWIM-type containing 1)
- ELAVL1 (ELAV like RNA binding protein 1)
- CAPNS1 (calpain small subunit 1)
- ADAM17 (ADAM metallopeptidase domain 17)
- CAPN1 (calpain 1)
- EPAS1 (endothelial PAS domain protein 1)
- CLN3 (CLN3 lysosomal/endosomal transmembrane protein, battenin)
- SNHG20 (small nucleolar RNA host gene 20)
- CHIC2 (cysteine rich hydrophobic domain 2)
- SPINK2 (serine peptidase inhibitor Kazal type 2)
- GPER1 (G protein-coupled estrogen receptor 1)
- PROS1 (protein S)
- ZSCAN2 (zinc finger and SCAN domain containing 2)
- RPN1 (ribophorin I)
- GPR25 (G protein-coupled receptor 25)
- FER (FER tyrosine kinase)
- FERMT2 (FERM domain containing kindlin 2)
- BTN3A1 (butyrophilin subfamily 3 member A1)
- SACK1E (scaffolding CK1 anchoring protein E)
- SOD2 (superoxide dismutase 2)
- AP5Z1 (adaptor related protein complex 5 subunit zeta 1)
- SHB (SH2 domain containing adaptor protein B)
- CD84 (CD84 molecule)
- GUCA2B (guanylate cyclase activator 2B)
- MTFR1 (mitochondrial fission regulator 1)
- AKR7A3 (aldo-keto reductase family 7 member A3)
- GTF2A1 (general transcription factor IIA subunit 1)
- NNT (nicotinamide nucleotide transhydrogenase)
- ANGEL2 (angel homolog 2)
- ARHGAP33 (Rho GTPase activating protein 33)
- PCM1 (pericentriolar material 1)
- ZSCAN5A (zinc finger and SCAN domain containing 5A)
- ADM (adrenomedullin)
- ARHGAP25 (Rho GTPase activating protein 25)
- CD47 (CD47 molecule)
- ANK2 (ankyrin 2)
- HNRNPH2 (heterogeneous nuclear ribonucleoprotein H2)
- COL5A1 (collagen type V alpha 1 chain)
- PRR5 (proline rich 5)
- COG7 (component of oligomeric golgi complex 7)
- STAT5B (signal transducer and activator of transcription 5B)
- OXSM (3-oxoacyl-ACP synthase, mitochondrial)
- HCN4 (hyperpolarization activated cyclic nucleotide gated potassium channel 4)
- AOAH (acyloxyacyl hydrolase)
- EGFR (epidermal growth factor receptor)
- CLDN9 (claudin 9)
- LSR (lipolysis stimulated lipoprotein receptor)
- DLG4 (discs large MAGUK scaffold protein 4)
- DAXX (death domain associated protein)
- DENR (density regulated re-initiation and release factor)
- CDC14B (cell division cycle 14B)
- MYL9 (myosin light chain 9)
- APPBP2 (amyloid beta precursor protein binding protein 2)
- GNB3 (G protein subunit beta 3)
- DEGS1 (delta 4-desaturase, sphingolipid 1)
- FGF18 (fibroblast growth factor 18)
- ARNT2 (aryl hydrocarbon receptor nuclear translocator 2)
- ZC2HC1C (zinc finger C2HC-type containing 1C)
- EFHD2 (EF-hand domain family member D2)
- CRYZ (crystallin zeta)
- GPATCH3 (G-patch domain containing 3)
- FGFR2 (fibroblast growth factor receptor 2)
- EIF1AX (eukaryotic translation initiation factor 1A X-linked)
- TRIB3 (tribbles pseudokinase 3)
- H2BC8 (H2B clustered histone 8)
- DTL (denticleless E3 ubiquitin protein ligase adapter)
- CDC27 (cell division cycle 27)
- ELMO1 (engulfment and cell motility 1)
- HAMP (hepcidin antimicrobial peptide)
- ARMC8 (armadillo repeat containing 8)
- APEX2 (apurinic/apyrimidinic endodeoxyribonuclease 2)
- GRB14 (growth factor receptor bound protein 14)
- ASAP3 (ArfGAP with SH3 domain, ankyrin repeat and PH domain 3)
- CIC (capicua transcriptional repressor)
- ANKRD27 (ankyrin repeat domain 27)
- GRIN1 (glutamate ionotropic receptor NMDA type subunit 1)
- IDH1 (isocitrate dehydrogenase (NADP(+)) 1)
- EID1 (EP300 interacting inhibitor of differentiation 1)
- AVEN (apoptosis and caspase activation inhibitor)
- DAG1 (dystroglycan 1)
- METRN (meteorin, glial cell differentiation regulator)
- GSTA1 (glutathione S-transferase alpha 1)
